# MAP2K4 knockdown 96h A375

Organism: Homo sapiens
Source: Enrichr library L1000 Kinase and GPCR Perturbations
Set type: genes differentially expressed after knockdown, knockout, mutation or overexpression of the named gene
Resource: https://clue.io/

Up-regulated or higher (300):
GIGYF2, MAPRE3, PPAN, LILRA5, WWP2, DBP, SRC, HTR3B, H4C6, TLL2, TICAM1, HRAS, HNF4G, FOXC2, SLC22A17, METTL1, RRP8, BTRC, ZSWIM8, AP1S1, SLC5A5, HERC2, SRD5A1, EDA, SLC12A4,
HLA-DRB6, RAP1GAP, MLL4, BHLHE40, POFUT2, IL23A, CIZ1, ZBTB25, DDO, PCBP3, BMP7, RGR, ZNF224, NEUROG3, ZNF132, MAU2, SSTR5, LCP2, MFN2, GSK3A, PAPPA, ZNF335, RCE1, UBTD1, LRP5L,
KIR2DL1, AAAS, RRAGA, CTNNA1, PRB1, MTARC2, LOC100130741, TH, BRF1, PCDHA5, FGF5, PIP4K2B, STIM1, C13ORF41, TREH, EFCAB6, OSBP, TP53AIP1, PLCB2, ADGB, CHRNA10, KCNQ4, ADGRD2, DLX2, PML,
RBM4B, ZNF460, GRB2, ARMC9, CSNK1D, CCDC93, SMARCA2, RRP9, ACSL4, KCNK7, HDAC6, HERC2P3, VAC14, SPAG8, NFYA, SIL1, LOC100130354, QTMAN, HUWE1, KCND3, BTN2A1, SMARCD2, FAT1, OR2F1, SLC1A4,
OR7C1, P4HTM, MYH8, XAB2, CCDC40, SGTA, IGHA1, VPS37B, CDH15, FUT6, ZNF473, GADD45A, IL17A, BDKRB1, SLC2A4, ODF1, CSNK1G1, RPL23AP53, C5AR2, LDLR, ZDHHC17, PDK2, B3GALT5, ITGB3, TUBGCP2,
H2BC15, SDHAP1, NDUFS3, DNAI2, DRC3, GFUS, TMUB2, LOC100129648, RIN1, GIPR, RSPH14, RPS2P45, NRBP1, LPAR2, PAX8, AFDN, WDR74, MYH3, VWA8, ZNF574, SELL, DOCK3, FURIN, MTA1, IGH,
IGF2R, HACL2, DRC4, SMG6, ISG20L2, FOXL1, LY6G6D, SLITRK3, TAF6L, SMPD1, RCBTB1, PDHX, H2BC3, GCM1, DYRK1B, CCDC33, PAX2, YIPF2, MT1G, XYLB, MUC6, HS3ST3B1, AVPR1A, TRIM38, SCO2,
TBX1, RABGGTA, ZNF571, ASPH, CIC, POT1, SIRT7, TMEM186, NYX, GNAI1, S1PR2, ABCA6, HOXD9, CCS, LRRC42, ATPAF2, GRIP1, ZNF518A, CACFD1, DCAKD, PDIA5, RBMXL2, SEPTIN9, OAZ2, PDZD7,
SIGLEC7, EAPP, FAM182B, ADAM10, ACHE, LOC100130331, H2AC15, RNF17, TAPT1, MOCS3, CDC37, WRNIP1, EVX1, KLF17P1, KCNG2, H2BC11, APC2, IL12B, MTA2, CLK3, ZIC4, OR2H2, ZXDB, FUT5, MTNR1A,
CRAT, LPO, WSCD2, HOXA3, TRPC4AP, SUPT6H, TRAP1, BAZ1B, PVR, ADCYAP1R1, MKRN7P, PRPF31, GPR45, CYP2W1, B4GALT7, CDK20, CEBPA, SERHL2, AKAP8L, FKBP14, GPD2, CDKN2A-AS1, ESS2, TRBC2, PTPRR,
CDKN1A, NKIRAS2, PGGT1B, RGS6, CDADC1, ADPGK, AKIRIN2-AS1, SP2, OR7E19P, RELA, COL11A2, EHD1, ECE1, ABCB9, SPG7, FLJ20712, DPYSL4, TJP1, COLEC10, UBN1, LPAL2, DNAI1, OR7E24, NAGK, ZCCHC14,
IDUA, GPN3, AMBRA1, TTC12, SPEF1, SMAD4, RNF31, ABCC5, SH3BP4, DDX60, TTC38, DBH, CCL27, STEAP1, CABP2, HCN2, NRG1, SCN2B, RPS13, ZNF274, LINC02249, IFNA14, TIPARP, CDK11A, KIF5C

Down-regulated or lower (300):
ABCD2, ABI2, ADAM18, ADAM7, ADGRE3, ADH5, AFF1, AHI1, AMOT, ANP32CP, AP4S1, APOOL, ASH1L, ASMT, ATAT1, ATF7IP, ATP5PO, AUNIP, AUP1, B3GALT4, BAK1, BORA, BRCA1, BRS3, BUB1,
C5orf15, C8orf44, CA5A, CA5B, CACNG4, CALCR, CCR4, CDC27, CDC7, CDH16, CEBPB, CELA2A, CELA2B, CELA3A, CELA3B, CEP192, CEP41, CFHR5, CHAT, CHRD, CHRNA4, CHRNB3, CLEC2B, CLOCK, COMMD10,
COPS7B, CRHR2, CSNK2B, CST5, CYB5R4, CYP4F11, DCAF6, DCLK2, DEFB126, DHX29, DIPK2B, DIS3, DISC1, DLGAP1, DNA2, DONSON, DRD5, DTX2P1-UPK3BP1-PMS2P11, DTYMK, DUS4L, ECT2, EDDM3B, EEF1B2, EIF4EBP2, EOGT,
EPB41, EPO, ERAP1, ERMP1, EXO1, FAM3A, FAM66D, FAM76A, FBXO41, FBXW7, FECH, FGD2, FGF23, FKBP4, FKBP6, FLCN, FMNL1, FMR1, FOXA2, FOXE3, GABRD, GBP2, GEMIN6, GJA3, GJA5,
GJA9, GLRX3, GNPDA1, GOLGA2P5, GPR12, GRM1, GRM7, GRP, H2AP, HBQ1, HEATR3, HOXB2, HR44, HTR1D, HUS1, IDE, IFNGR2, IFT81, ITFG2, ITSN1, ITSN2, JAK3, JRK, KALRN, KCMF1,
KCNA1, KCNB2, KCND1, KCNH6, KIAA1654, KIR2DL2, KLHL22, KRT19P2, KRT37, KRTAP5-9, LINC01587, LNPEP, LOC100131825, LOC100507619, LPCAT3, LRAT, LRIT1, LSAMP, LSM2, MAP3K12, MC5R, MCHR1, MCM3, MDM4, METTL5,
MIF, MIR600HG, MMP27, MPDU1, MPL, MRPL13, MRPS11, MRPS14, MSH3, MT4, MTIF2, MTSS2, MYCT1, NCAPH, NCKAP1, NCR1, NDUFA9, NFATC2IP, NIPSNAP1, NOL12, NOVA1, NOX3, NR2C1, NSDHL, NSL1,
NTN1, NUDT13, NUP85, NUP88, OARD1, OPRM1, OR10C1, OR12D3, OR1F2P, OSBPL2, OSBPL7, PAK5, PAPOLG, PARPBP, PAX3, PAX4, PAXBP1, PBK, PBX2, PCDHB11, PCLAF, PDGFB, PDS5A, PGS1, PHC3,
PHF20L1, PHKA2, PHTF1, PHTF2, PIK3C2G, PITPNM3, PJA2, PKMYT1, PLEKHA5, PLEKHM1, PLIN2, PLK4, PLSCR1, PLSCR2, PNLIPRP1, PPP1CC, PPP2R3A, PPT2, PRKAG2, PSG7, PSMB10, PTGER3, PTGIS, PTPN11, PTPN18,
PYHIN1, RAD51AP1, RAP2B, RAP2C, RASGRF1, RBX1, RFC1, RFC3, RFC5, RFTN1, RFX7, RHBDD3, RPL3, RPLP0, RPS12, RPS14, RPS6, RPSA, RRM2, RS1, RTL8A, S100A6, SACK1E, SARS2, SCAPER,
SCNN1G, SH3BP2, SHB, SLC16A1, SLC18A1, SLC23A2, SLC66A3, SMIM8, SNRPC, SNTB2, SOX1, SOX18, SPAST, SPINT3, SRP19, SUCLG1, SUMO1, SUPT20H, SUPT7L, TAF9B, TAS2R4, TBC1D10B, TCP10L3, THAP11, THOC5,
TMCO6, TMEFF1, TP53BP1, TRIM24, TRPC7, TSR3, TSSK1B, TTBK2, TXNRD2, UBE2D2, USP16, VAMP5, VIM, WDR62, YARS2, YY2, ZC3H7B, ZCCHC4, ZFP37, ZKSCAN4, ZKSCAN7, ZNF277, ZNF343, ZNF41, ZNF639
